Set: Neostigmine Bromide-40 mg/kg in Water-Rat-Liver-5d
Species: Rattus norvegicus
Database: Enrichr library DrugMatrix
Set type: genes differentially expressed in rat or human cells and tissues after a compound
Resource: https://ntp.niehs.nih.gov/drugmatrix/

Up-regulated or higher (255):
Stmn1, Marchf6, Acss2, Rbbp6, Ece1, Ephx1, Syvn1, C4bpb, Dstn, Ccdc47, Ces1c, Serpina3n, Ccl6, Agl, Lcat, Ebp, Mtpn, Slc27a2, Cltc, Emc3, Pdia3, Hnrnpm, SULT1C1, Tgoln2, Sypl1,
Mrfap1, UGT1A6, Reln, Pecr, Cdh1, Hmgcs1, Hmga2, Slc10a1, Cyp7a1, Gda, Cd74, Ammecr1l, Pgam1, Cert1, Idi1, Acaa1b, Prph, LOC120101643, Tmed10, Echs1, Pgrmc1, Rbm39, Atp6ap2, Sqor, Fth1,
Gpr21, Sft2d2, Havcr1, Ceacam1, Gars1, Cyp2c6, F10, Cp, Slc40a1, Slc6a18, C17h6orf62-ps1, Acadm, Tmem135, Cavin3, Dpyd, Fam91a1, Sorbs1, Ptpn11, Slc16a1, Ctsc, Cyp1a2, Gstm1, Dlc1, Secisbp2l, Cyb5a,
Psmd2, Otc, Plpp3, Fabp7, Slc38a3, Aldh6a1, Slco2b1, Ankrd13c, Diaph1, Scarb1, Vtn, LOC498277, Mst1, Fmo5, Arl8b, Akr1d1, Scp2, C13h1orf115, Adhfe1, Clpx, Plg, Sparc, Cyp2c22, Slco1a1, Pcbp1,
G6pc1, Tent2, Srsf5, Akr1c14, Ctsl, Cpb2, Vdac2, Hmgn1, Txnip, Spcs3, Acox2, Inhbe, Cyp2e1, Stat3, Atp5f1a, Nnt, Dusp7, Zfand6, Pnp, Lyplal1, RT1-Da, Zfp110, Adss2, Gne, Arf4,
Ppp1r3c, Fetub, Dpp4, Hadh, Hp, Rps11, Tspan12, Gpbp1, Tollip, Hsd17b2, Kat2b, Rnase4, Ibsp, Fgfr2, Sert1, Cyp3a23-3a1, Nipsnap3a, Slc2a2, Zeb1, Prkd3, Slc6a13, Acsl4, Nedd4, RGD1565889, Gstt3,
Cxcl12, Glul, Serpina3m, Itih4, Pitpnb, Plekhb2, Tcp1, Adtrp, Pyroxd2, Gk, Smpd1, Dynlt3, C1qbp, Upb1, Lamp2, Acox1, Sptbn1, Ca3, Aifm1, Shfl, Pdia4, Nfe2l2, Cyp2f4, Apoa2, Magt1,
Pon1, Cxxc5, Npm1, Osgin1, Thada, Plbd1, C4bpa, Adh1c, Tram1, Nfib, Lsm14a, Dst, Gc, C2, Nr1h4, Aldh3a2, Glod5, Cfi, Avpr1a, Hadhb, Dync1li2, Slc39a8, Cycs, Ddx6, Cyp51,
Abcb11, Copa, Zfp36l1, C3, Prlr, Ybx3, Pon2, Proc, Fads1, Wbp1l, Ap2m1, Sult1e1, Cept1, Srd5a1, Yme1l1, CES5, Rmnd5a, Apcs, Serpind1, Sc5d, Ugdh, Xpo7, Son, Sult2a1, Crot,
Akr7a3, Clk4, Ephx2, Sdcbp, Ube2b, Acsl1, Man1a1, Cdv3l1, Slc25a30, Canx, LOC120102456, Hibadh, Nsdhl, Cyp4f6, Rab6a, Klkb1, Serpina3c, Slc38a2, C9, Eif5, Napa, Pah, Dhtkd1, Aadat, Cpt1a,
Adi1, Hnrnpk, Kynu, Msmo1, Lgals8

Down-regulated or lower (345):
Acaa2, Acadl, Acads, Acadvl, Acly, Adora3, Adra2b, Auh, Agt, Ahcy, Anapc11, Anapc2, Ang, Apoa1, Apoc1, Apoe, Araf, Arf5, As3mt, Asgr1, Asgr2, Asic3, Tat, Atp5f1c, Atp5f1d,
Atp5mc1, Atp5mc2, Atp5mf, Atp5pb, Atp5po, Atp6v0b, Azgp1, Baat, Babam2, Banf1, Bkgd, Bola1, Bola3, Bri3, Bsg, C18h18orf32, C1h11orf58, C1h11orf98, C1qa, C1qb, C5h1orf210, Capn15, Cbr4, Ccdc12, Ccs,
Cd302, Cd63, Cdo1, Cela1, Chchd3, Chpt1, Churc1, Ciao2a, Cisd1, Cmbl, Comt, Cope, Cops9, Cox14, Cox7a2l, Cox7b, Creg1, Creld2, Crem, Csrp1, Cstb, Cuta, Cyp2c11, Cyp3a18, Dcxr,
Dnajc15, Dnajc3, Dohh, Dus1l, Dusp11, Dusp3, Ebpl, Echdc2, Eef1b2, Eef2, Etfb, Ethe1, Exosc4, Fabp1, Fahd2a, Fam162a, Farsb, Fasn, Fbp1, Fh, Fkbp11, Fmc1, Ftcd, Furin, Gadd45gip1,
Gamt, Gbe1, Gcgr, Gch1, Gchfr, Gclm, Ghdc, Gls2, Gnmt, Gnpnat1, Grhpr, Grpel1, Gsta2, Guk1, Hacl1, Hao2, Hebp1, Hikeshi, Hsd17b10, HSD3B, Hspa5, Hspa8, Hspb8, Hspe1, Inmt,
Isca2, Itih3, Itm2c, Ivd, Jagn1, Jtb, Katnbl1, Kcna2, Khk, Kmt2b, Lage3, Lamtor1, Lamtor2, Lamtor4, Ldha, Ldhal1, Lias, Ltap1, Macrod1, Macroh2a1, Manf, Map2k5, Mat1a, Mbl1, Mcee,
Mdh2, Micos10, Mif, Mpc1, Mpp1, Mpst, Mrpl15, Mrpl16, Mrpl17, Mrpl18, Mrpl27, Mrpl28, Mrpl32, Mrpl53, Mrpl9, Mrps14, Mrps23, Mrps24, Mrps33, Mrps35, Mrps5, Mrps7, Msrb1, Mtarc1, Mtarc2,
Myh9, Naxe, Ndufa3, Ndufa5, Ndufaf8, Ndufb10, Ndufb11, Ndufb7, Ndufb8, Ndufs2, Ndufs7, Ndufv2, Nedd8, Nherf1, Ninj1, Nipsnap1, Nit1, Nit2, Nme2, Nme3, Npc2, Nr1h3, Nubp1, Oaf, Orm1,
Ostf1, Pabir1, Park7, Pccb, Pck1, Pdcd6ip, Pdia5, Pdk1, Pemt, Perp, Pet100, Pfdn1, Pfdn5, Pfkfb1, Pgap6, Pgls, Pklr, Plbd2, Pmpca, Pnrc1, Pop5, Popdc2, Ppa1, Ppif, Ppp1ca,
Prdx2, Prdx4, Prodh1, Prodh2, Psma2, Psma6, Psmb3, Psmb4, Psmb7, Psmc2, Psmd3, Psme1, Psmg1, Pttg1ip, Puf60, Pxmp4, Qprt, Rab5if, Rai14, Ran, Rarres2, Rbis, Rbp1, Rcl1, Rdh7,
Rexo2, RGD1561181, RGD1564906, RGD1565157, Rnaset2, Rnf130, Rnls, Rpl10, Rpl10a, Rpl23, Rpl32, Rpl35a, Rpl39, Rpl6, Rps10, Rps15, Rps17, Rps19, Rps20, Rps3a, Rps7-ps20, Rps8, Rpsa, Rrp7a, S100a16,
Samm50, Sar1b, Scn4a, Sdf2l1, Sdhb, Sds, Sec11c, Selenbp1, Selenof, Selenoh, Selenop, Selenow, Sephs2, Serf2, Serp1, Serpina10, Shmt2, Sirt5, Slc22a1, Slc37a4, Slc66a2, Smim14, Sod1, Spp2, Ssna1,
Ssr2, Stac3, Stard10, Stt3b, Sub1, Sult1a1, Tarbp2, Tbca, Tbce, Timm10, Timm13, Timm23, Tmed9, Tmem126a, Tmem14c, Tmem176a, Tmem205, Tmem223, Tmem254, Tmem256, Tmem50a, Tmem97, Tprg1l, Tpt1, Trappc6a,
Trir, Tsc22d1, Tsku, Tst, Tubb4b, Txn1, Txndc15, Tyrobp, Ubl4a, Ugp2, Uqcc2, Uqcrh, Urah, Use1, Vkorc1, Vps29, Vps51, Wfdc2, Ypel3, Yrdc
